NT5C3A
Homo sapiens, Harmonizome dataset LINCS L1000 CMAP CRISPR Knockout Consensus Signatures

5'-nucleotidase, cytosolic IIIA. This gene encodes a member of the 5'-nucleotidase family of enzymes that catalyze the dephosphorylation of nucleoside 5'-monophosphates. The encoded protein is the type 1 isozyme of pyrimidine 5' nucleotidase and catalyzes the dephosphorylation of pyrimidine 5' monophosphates. Mutations in this gene are a cause of hemolytic anemia due to uridine 5-prime monophosphate hydrolase deficiency. Alternatively spliced transcript variants encoding multiple isoforms have been observed for this gene, and pseudogenes of this gene are located on the long arm of chromosomes 3 and 4. [provided by RefSeq, Mar 2012] (NCBI Entrez Gene Database, 51251)

Link: https://ncbi.nlm.nih.gov/gene/51251
Set type: gene perturbation
Association: gene-gene associations by differential expression of gene A following perturbation of gene B
Measurement: gene expression by L1000 assay

Increased expression (249):
DNAJA3, S100A2, RAPSN, TPSAB1, RRAGA, CXCL10, CXCL9, AEBP1, THY1, CTNND1, BGN, RIN2, CST6, PDGFC, WT1, AKR7A2, VCAM1, CXCL11, TNS3, SLC37A4, TRIB2, LOXL1, MYBL1, GATA2, ZNF217,
JAG1, TLE1, HMGCS1, INTS1, CNN3, GJA1, SPRED2, SORD, KRT17, SLC7A8, MAZ, ACSL3, CHMP6, LRFN4, APOC1, IL7R, PIR, RRS1, TIMP3, CPB1, LEF1, GCLC, FSCN1, SIRT3, CD320,
RERE, RXRA, FKBP9, PRPS2, XPO7, NOTCH2, CDC20, MEIS2, RCL1, EML3, CYTH1, PLIN2, SKIC2, FCGR2B, SEMA3F, DDAH1, ITGAV, BCAT2, VEGFA, ADIRF, ZBTB18, DVL1, EMP3, RANBP6, SMYD2,
PLXNB2, FASN, LBR, DCXR, GLOD4, STXBP2, EPHX1, LTBP2, IPO13, SOAT1, EZR, CDC42EP3, CTSH, ALDH4A1, FGL1, CLGN, CP, SYPL1, METRN, YWHAE, CISH, CERK, NMU, SMG7, RPS4Y1,
ELN, ZDHHC6, NOTCH3, KIF18B, SMAD6, CCL5, FOXM1, CYP1B1, NETO2, CPT1A, ALDH7A1, TAX1BP3, KLK7, TXLNA, NDP, CBR4, TENT4A, EIF3B, NXN, JAG2, NUMA1, AMIGO2, COL5A1, NFIB, MACROD1,
TSKU, NEDD4L, COL1A2, SPP1, CHI3L1, DHCR24, PRKDC, PFN2, CYB5A, LGR4, KLK8, THAP12, AURKA, ADAM9, CHN1, ARID1A, ELOVL5, DLGAP4, ITGB1, FXYD2, KCNN4, PTBP1, PSPH, NCKAP1, IGFBP1,
RNF19B, CYP27B1, MARCHF8, TRMT5, CAAP1, PCDH17, PLAA, SAC3D1, ATP1B1, ACSL1, CCNF, EPHX2, PEX6, MAD1L1, AQP9, NR2F1, SPON2, MET, TRIM28, CPSF1, TEX261, MIOS, TLN1, LAPTM4B, LSM5,
TSPAN7, TBL3, LRRC17, FANCL, RACGAP1, CTBP1, EIF1AY, RAB38, DENND4C, COL6A2, PTGS2, MYO10, PLAAT4, ERI2, PAK1IP1, AKR7A3, BIRC3, JADE3, TMEM106B, GGCT, PRR5, CDC25B, ELOVL6, INSIG1, SEH1L,
CIC, ABCC3, PLEC, CCDC85B, ALOX15B, REC8, SRD5A1, PDE2A, AGRN, APOM, HS2ST1, PNPLA6, IDO1, PDGFRB, ACTL6A, HOMER2, NR2F6, INPP5A, GPSM2, ARHGEF12, IMPA2, ZNF304, PHGDH, GMPR, ACP5,
RBBP8, NEK2, SEMA3C, DGKZ, LRRC15, COL3A1, TGFB1, CBX3, GCAT, P4HTM, PIP5K1C, ZFP36L1, LEPROTL1, SNRPE, PEX10, ACACA, FADS1, RBM47, SERPINE2, SMS, ARID4A, HPN, MICAL2, TMEM97

Decreased expression (250):
MAP7, TFF1, CXCL8, GNAS, BMP4, PROM1, FHL1, TCN1, TFF3, TNNC1, JMJD6, CRYAB, RTN2, ABCA8, CHGB, ATF3, SAMD4A, ASCL1, PCSK1, ISG20, CXCL12, SLC2A5, PTHLH, SERPINA3, RCAN1,
EEF1A2, SRPX, PADI2, TFPI2, ACTA1, CXCL1, HBEGF, ACKR3, MSX1, BMP2, DCHS1, SCGB2A2, RETREG1, WIF1, MFAP5, ATP1A2, LTF, ISG15, DES, LDB3, ARL6IP5, LRRN3, SLN, SPINK4, PLA2G2A,
ATP6V1D, SCGB2A1, ACTG2, BEX4, WIPI1, ADM, MVP, SGK1, PLP1, SMPX, BMP7, CLCA4, CDKN1A, S100P, CLCA1, HSPB8, L1CAM, MUC2, ADAM10, EPB41L3, F3, MYOT, CNN1, TMEM255A, MB,
MYOZ2, XIC, NRN1, BIN1, PDE4DIP, SPINK2, KLF4, KRT19, KRT20, FABP4, FUT8, IL6, CSRP3, CH25H, AKAP8, SLC2A10, ABCB1, GSN, PIGP, ELL2, IKBKE, TIMM22, EDN3, AGR2, SNHG14,
ME2, CEACAM5, KLF6, OPTN, NRCAM, DEFA5, SLC12A2, KLHL41, SYNM, ACTC1, GLIPR1, IFI27, CNR1, MAP1LC3B, TTN, ADAMTS5, EGR2, VNN1, MYL1, TENT5A, PHYH, YPEL5, SPRY2, CASQ2, FAM30A,
CCNG1, TNNI1, SELENOP, CREM, MYL2, HMGCS2, ANK2, CDH3, PRUNE2, SIK1, FABP7, NR4A2, NFASC, PAM, RASSF2, COL9A3, SYNGR3, CAPN6, PCDH9, TXNIP, TARBP1, CD59, ATP8A1, ADGRE1, FILIP1L,
ADH1B, PMAIP1, MAP2K6, MYBPC1, NEBL, RHOBTB3, CRABP1, ZBTB1, MMRN1, RGS5, GOLGA8A, MIR22HG, MAL, U2AF1, EGR3, ATP10B, IRX5, TPM3, GPR37, PPP1R15A, MSRB2, CHAC1, S100A7, COX4I1, MEN1,
TAC1, MYL6B, MX1, RNFT1, DLK1, TCL1A, NRXN3, TRIM36, MARCHF3, SH3BGR, MAPRE2, OXTR, ADA, PEG3, TNFAIP3, ZDHHC11, TPPP3, SOX11, CORO1A, C3orf52, INSM1, MOAP1, FDX1, TPBG, MCM2,
FGF13, HACD1, PDE4B, MEOX2, SORBS1, LXN, TGFBR2, B2M, GREM1, FHL2, FBLN5, S100A10, KCNK12, FCGBP, CYBA, SEL1L3, LAMA2, MEG3, CXCL6, FMO2, PPP2R3A, LGMN, MMP3, POLDIP2, NOVA1,
MAB21L2, TNNC2, APLP1, ARHGEF6, PITX1, RET, GNA13, CXCL2, TSPAN1, GPC3, CAPN3, LRP2, STMN2, RABAC1, DSG3, ACTN2, UGT2B17, STC1, ARPC3, ALDH1A1, ARMCX3, DLST, SOX10, CLDN7, RSRC2
